Organism: Homo sapiens
Source: Enrichr library HDSigDB Human 2021
Set type: gene signatures collected for Huntington's disease research
Resource: https://www.hdinhd.org/

Genes (38):
ECPAS, ST6GALNAC6, EMD, PVT1, CAV3, CHRNA2, CCR5, RPIA, ATF3, USP11, SMN1, CENPB, MAPK8, JADE3, MSR1, PIM1, EDA, DLGAP4, CEBPA, COL5A2, SEMA3F, MED13L, CEBPB, TSPOAP1, FCGR3B,
SYT17, KRT15, MPPED1, FCGR3A, CLU, EREG, CHI3L1, CDC34, SLC35A2, SMN2, PTPRU, INHBB, CFTR

Gene list: CA1 Enriched Genes Compared To CA3 PMID15306126
Study: PMID:15306126
